CRCGN011_HEPG2_24H:B03
Homo sapiens, Harmonizome dataset Carcinogenome Chemical Perturbation Carcinogenicity Signatures

DMSO perturbation at 24 h in HEPG2 (Carcinogenome)

Set type: small molecule perturbation
Association: gene-small molecule perturbation associations by differential expression of gene following small molecule perturbation
Measurement: gene expression by L1000 assay

Increased expression (50):
TLR4, AMDHD2, PNKP, UBQLN2, BZW2, LYN, NOTCH1, NUDT9, TXNL4B, IDE, GPER1, ADGRE5, UBE2A, HEBP1, SSBP2, FASTKD5, PMM2, PIH1D1, LOC122526780, GSTZ1, HLA-DRA, PARP2, ATP11B, TEFM, GATB,
COA7, HDAC4, CCDC85C, NIP7, HERPUD1, DMAP1, CCNE2, ADH5, ADAT1, EVL, AIFM1, CYCS, VGLL4, KLHL2, SULT1B1, SIRT3, SYNGR2, NECTIN3, FAM117A, SGSH, PARG, UPF3B, CBY1, RGS18, TREM1

Decreased expression (51):
GNAS MAPK13 CASP7 TRIB3 PCNA TLCD3A ST6GALNAC2 ADI1 YME1L1 PTPRK RNF167 OXA1L TM9SF2 NCR3 CRYGB LYPD3 PECR LGMN ELF5 RBM34 RPL37 TNFSF15 TRMT2B PWP1 ATP8B2
NGRN UPK3B WNT8B DERA TRPA1 LEMD3 PRR14L FGF4 AQP3 ITGB1BP1 RPL6 RPS12 OR3A3 RPLP1 DDX3Y RPS13 RPL38 LOC102724428 PHF11 RPL7A PPT2 NDUFS2 OPTN UFC1 HACD3
PRODH2
